# Sox17 (DataSet_11_139)

Organism: Mus musculus
Source: KnockTF
Method: differential expression after knockdown or knockout of a transcription factor or cofactor; direction is not given

Most changed genes, in the source's order (500):
Aldh1a7, Cryab, Nr2f1, Crabp1, Arg1, Meox1, Fbxo32, Tgm1, Agtr1a, Lgals3, Spsb4, Ripply3, AA414768, Phox2b, Sfrp2, Hsd11b2, Vnn1, Irx3, Zbtb16, Edn1, Mafb, Hoxc4, Abcb1b, Asb4, Cxcl10,
Plch1, Cyp1b1, Ednrb, Sfn, Col3a1, Hoxb6, Zfp608, Nsg2, Perp, Fbp2, Ret, D430019H16Rik, Fndc3c1, Gm13889, Ptch1, Slc6a1, Fabp3, Itgb8, Prdm1, Scg5, Hoxb5, Pla1a, Shisa3, Fbp1, Tox3,
S100a6, Anxa1, Irak3, Ttr, Prss35, Fam167a, Plaur, Hoxc13, Emp1, Dusp14, Pdzrn3, Msln, Ahnak, Hbb-y, Atg16l2, Mst1, Cmtm8, Tshz3, Cidea, Hspb2, Npr3, Hand2, Tnfrsf12a, Vgll3, Itih5,
Sct, Ptn, Hoxc5, F3, Myof, Cobl, Akr1cl, Hbegf, Nt5e, Tmem119, Anxa3, Boc, Fbn2, Synm, Nlrp4f, Ltb4r2, Pygl, Foxc2, Cd55, Jakmip2, Ephx1, Ltb, Astn1, Itga8, Zfp521,
Steap1, Sox11, Pdlim4, 9230114K14Rik, Lrpap1, Ndnf, Laptm5, Nedd9, 2510009E07Rik, Ccnd2, Slit2, Serpine1, H1f0, Frem1, Slco4a1, Thbs1, Mex3b, Mras, Synpo2l, Wnt2, Enpp3, Cdx1, St14, Serpinf1, Cfh,
Fgfbp1, Acta1, Aldh1l1, Gli1, Pmepa1, Msx2, Tshz1, Dcaf12l1, Wnt8a, Cth, Crmp1, Hsd17b14, Rbp4, Klf4, Gbx2, Pkia, Mir22hg, Fgb, Slc1a3, Doc2a, Tmem45b, Pmaip1, Bmf, Six1, Neurod1,
Ankrd35, Ckmt1, Hspb8, Gadd45b, Hapstr2, Fgfbp3, Cpm, Gpr161, Tnfaip6, Nr0b1, Plk2, Aldoc, Inhbb, Tdh, Mfap5, Ankrd44, Tinagl1, Mab21l3, Zfp365, Tmbim1, Hey1, Ankrd1, Mep1b, Adamts20, 9130008F23Rik,
Acvr2b, Fbxl16, Spz1, Tcstv2c, Slc4a11, Nefl, Cyyr1, Mlana, Cd68, Igf1, Pgpep1l, Ms4a4d, Adrb2, Dbn1, Mapk12, Accsl, Prkar2b, Smim48, Anxa2, Cdx2, Tead2, Htra1, Pcsk9, Csrp1, Rapgef3,
Slc16a3, Scn3b, Col2a1, Ckb, Prex1, Hoxc8, Kbtbd11, Mgst1, Lrig3, Hoxb4, Mylpf, Fos, Smoc2, Egln3, Arrdc2, Cripto, Fzd4, Ano3, Wnt9a, Cyp39a1, Aff3, Tspan12, Tgm2, Pax6, Zfhx4,
Gpc4, Ubtfl1, Cdc42bpg, Maob, Sost, Igfbp4, Chrna3, Tgfbr3, Vegfb, Klhl29, Khdc3, Eeig1, Xaf1, Cbr3, Ptprv, Dkk1, Islr, Clip3, Chst5, Greb1, Plekho1, Mcoln3, Col1a2, Mir9-2hg, Hilpda,
Plxna2, Dbndd1, Nkx1-2, Fat3, 4930444M15Rik, Irx5, Fgf4, Mims2, Tiparp, Nnat, Nr2f2, Pkdcc, Atxn1, Pid1, AF067061, Mmp2, Mnx1, Tmem178, Fam171b, Crip2, Pdgfa, Vash2, Il34, Grhl3, Pcbp4,
Plce1, Gsta3, Capsl, Fabp7, Cdh11, Eomes, Emilin1, Pknox2, Mmrn2, Slc15a1, Hoxd1, Slc35d1, Mctp2, Plcd4, Fam181b, Steap2, Megf10, Matn1, Hoxa2, Jam2, Sh3pxd2b, Mdm2, Dennd2c, Slc37a2, Dcxr,
Csf1, Foxa1, Bnip3, Ptpn13, Slc12a8, Cadm4, Obox6, Peg12, Gpc3, Kcna5, Sdk2, Loxl4, Aspa, Gpr153, Pou5f1, Guca1a, Klf5, Id1, Myot, Gstt1, Unc45b, Prkd1, Wnt5b, Sema4c, Efna2,
Arhgap28, Zfp946, Emp3, Rnf122, Igfbp5, Ahrr, Chd7, Ppp1r14d, Tagln3, Pcsk6, Spp1, Gpn3, Ly6a, Sox1, Asgr1, Mex3d, Esrp1, Tfcp2l1, Triml1, Tcea3, Zfp629, 1700097N02Rik, Kcnh2, Stmn4, Icam1,
Samd9l, Nqo1, Ank, Lrrn1, Scara3, Gjb5, Epha2, Tceal1, Tagln, Plcd3, P2rx7, Cpb2, Enc1, Pyy, Gprc5c, Msi1, Eppk1, T, Gpr160, Sox18, Mmp9, Upk3b, Ell2, Creg1, Dleu7,
Krt19, Mthfd2l, Ampd3, Cd24a, Tmem132e, Rhbg, Arrb1, Lrrc2, Gramd1c, 2200002D01Rik, Adamts15, Fli1, Cldn2, Kcnj10, Gprc5a, Pfkl, Bst2, Stox1, Psd3, L1td1, Mpc1, Apba2, Zfp618, Bmal1, Cthrc1,
Foxa3, Peg3, Vamp5, Gdf3, Ca14, Cnr1, Meis2, Oxct1, Fam171a2, Vwa5a, Trim47, Pmp22, Msc, Ramp2, Tap1, Dpysl4, Tet2, Satb1, Def6, Twist1, Cltb, Hoxb1, Adcy7, Traf3ip2, Pde3b,
Tas1r1, Gdf15, Rgs2, Hs3st6, Wt1, Etv4, Gsto1, Zfp352, Rnf144b, Klc3, Foxc1, Il33, Camk1d, Arap2, Kctd15, Ostf1, Nptx1, Mme, Slc51a, Krt20, Prrx2, Mfap2, Trib2, Usp17la, Spta1,
Pgbd5, Wdr86, Gcm1, Cenpm, Ripk4, Tbx4, Zfp386, Sall2, Hoxb2, Antxr1, Calhm2, 2810408A11Rik, Gjb3, Ttc21b, B4galnt4, Frat2, Egfl6, Robo4, Fbxw9, Rfx3, Hmga2, Ubxn2a, Tpi1, Acad11, Chrna7,
Nefh, AF067063, Chn2, Gbp2, Shf, Foxa2, Sp5, Exoc3l4, Sall1, Rbm24, Creb3, Tal2, St6gal1, Rcor2, Pafah1b3, Cited1, Ttn, Tm7sf2, Cyp26b1, Rps6ka2, Snn, Rtn4rl1, Notch4, Plxdc2, Nr3c1
